Organism: Rattus norvegicus
Source: Enrichr library DrugMatrix
Set type: genes differentially expressed in rat or human cells and tissues after a compound
Resource: https://ntp.niehs.nih.gov/drugmatrix/

Up-regulated or higher (330):
Abhd14a, Acaa1b, Acaa2, Acadl, Aif1, Alad, Amacr, Amfr, Anapc2, Aqp7, Arpc1a, Atp5mc2, Atp5pb, Atp5po, Atp6v0b, Atp6v0e2, Atp6v1f, Atraid, Banf1, Bckdhb, Bcl7c, Bdh2, Bet1, Bloc1s2, Bola1,
Bri3, C18h18orf32, C1h11orf58, C1qa, C1qb, C1qc, C5h1orf174, C5h1orf210, Calm2, Calm3, Camta2, Capn15, Cbr4, Ccl6, Ccng1, Cd302, Cd63, Cd74, Cdc42, Cdk19, Cela1, Ces1c, Ciao2a, Cib1, Cipc,
Cltrn, Clybl, Cmbl, Cmpk1, Cnpy3, Cope, Cops9, Copz1, Cotl1, Cox14, Cox5a, Cox7a2l, Cox7b, Crtap, Cstb, Ctss, Cxcl16, Cxhxorf38, Cyb5a, Cyp4a8, Cyp51, Dapk1, Dars1, Dcxr, Ddx27,
Decr1, Dmac1, Dnaja2, Dph3, Echdc2, Echs1, Eci3, Eef1b2, Eif2s1, Eif2s2, Eif3h, Emc10, Emc3, Ephx1, Ephx2, Erlin1, Esd, Espn, Exosc4, Farsb, Fbxo9, Fcf1, Fh, Folr1, Fth1,
Fxyd2, G0s2, Gadd45gip1, Galnt11, Gatm, Ggh, Ghdc, Glrx3, Gnmt, Gpx3, Grpel1, Gsta2, Gtf2b, Gtf2h5, Hadhb, Hcfc1r1, Hdac6, Hikeshi, HIST1H4B, Hnmt, Hoga1, Hsd17b10, Hspe1, Hypk, Ibsp,
Idh3g, Ilk, Imp3, Jagn1, Katnbl1, Kcna2, Kdelr1, Kgd4, Krt7, Lactb2, Lage3, Lamp1, Lamtor1, Lamtor2, Ldha, Ldhb, Ldhd, LOC100910973, Lrp2, Luc7l2, Lyz2, Maf1, Mat2b, Mcee, Mcrip2,
Me1, Mgat3, Mgat4b, Mgp, Mgst1, Mrpl14, Mrpl15, Mrpl16, Mrpl17, Mrpl18, Mrpl21, Mrpl28, Mrpl32, Mrpl43, Mrpl50, Mrpl53, Mrps16, Mrps23, Mrps25, Mrps33, Mrps35, Mrps5, Mrps7, Msrb1, Nap1l4,
Nat8f3, Naxe, Ncbp1, Ndufa10l1, Ndufaf8, Ndufb11, Ndufs7, Ndufv2, Nedd8, Nipsnap1, Nit1, Nit2, Nme1, Nme3, Nme4, Npc2, Nsmce1, Nudt16l1, Ovca2, Pabir1, Pacc1, Park7, Pbld1, Pcbp4, Pccb,
Pck1, Pdcd2, Pdcd6, Pdcd6ip, Pdzd11, Pebp1, Pef1, Pex39, Pfdn1, Pfdn5, Pgam1, Pgap6, Phpt1, Pi4ka, Pklr, Plaat3, Plac8, Pola2, Pold4, Polr2c, Polr2g, Pop5, Ppfia4, Ppp1ca, Ppp2ca,
Prdx1, Prkd3, Prodh2, Prpsap2, Psma2, Psma4, Psma5, Psma6, Psmb10, Psmb3, Psmb4, Psmb7, Psmc1, Psmd13, Psmd3, Psme1, Ptgds, PTHR1, Rab11a, Rangrf, Rarres2, Rbm3, Rbp1, Rdh16, Rdh5,
Retsat, Rexo2, RGD1561181, RGD1564906, RGD1565157, Rhoc, Rida, Rnls, Rock2, Rpl10, Rpl29, Rpl32, Rpl35a, Rpl39, Rps10, Rps17, Rps20, Rps3a, Rps6, Rps8, Rpsa, RT1-Da, S100a1, Sar1b, Sctr,
Selenof, Selenoh, Selenow, Septin2, Serp1, Sertad1, Sfr1, Slc22a1, Slc22a18, Slc7a7, Snn, Snrpb, Snrpel1, Sod1, Spp2, Stard10, Stmn1, Stmp1, Sub1, Sult1c2a, Tbca, Tff3, Thnsl2, Timcc, Timm10,
Timm13, Tmem126a, Tmem147, Tmem14c, Tmem208, Tmem223, Tmem256, Tmlhe, Tnf, Tnfsf12, Tprg1l, Tpt1, Tram1, Trappc6a, Ttc1, Tyrobp, Ube2e2, Ubxn6, Ucp2, Usp5, Utp3, Uxt, Vps29, Vps51, Washc3,
Wfdc2, Wtap, Ybx3, Zfp330, Zfp746

Down-regulated or lower (270):
Furin Tsc22d1 Bag3 Dpp4 Cdhr5 Coprs Adamts1 Cndp1 Akr1b1 Zc3h15-ps3 Gclm Wls Pdia3 Sypl1 Mrfap1 Ndrg1 Plekhb2 Slc4a4 Copb2 Acyp1 Cxxc5 Rbm8a Akap17a Ccni Slc3a1
Wdfy1 Tgm2 Rin2 Sptbn1 Osbpl9 Ip6k1 Serbp1 Gem Plat Ddx6 Fos Dmac2 Rhcg Bex3 Sod2 Calb1 Chmp5 Depp1 Cdv3l1 Sdcbp Atp2b1 Acss2 Tgoln2 Rfc1 Fat1
Vegfa Aldh6a1 Slc38a2 Osgin1 H1f0 Atp1b1 Fahd2a Pmpca Nlgn2 Per1 Jun Palm2akap2 Tmem51 Rfk Eps8 Uqcrh Sert1 Atp6v1a Vdac2 Rnf7 Nfe2l2 Kank1 Hrg Adora3 Sf3b2
Igfbp5 LOC302085 Ripk4 Apcs Abhd14b Atp5mc3 Xylb Atp5f1a Cdh1 Fbln5 Cycs Ppp1r1a Klf6 Atf3 Csde1 Fbxw5 Sft2d2 Myh9 Glul Bmal1 Ckap5 Trim35 Gclc Ugdh Nid2
Cic Smpd1 Umod Flna Hand1 Stt3b Adss2 Atp6ap2 Arid2 Rbm39 Aadat Tpm4 Herpud1 Ndufa5 Stip1 Ddc Ppp2cb Mpnd Hspa8 Dlc1 Atrnl1 Grn Perp Irf2bpl Cx3cl1
Gadd45a Rps19 Ifrd1 Fam91a1 Mxd4 Smad5 Ahcy Manba Col4a5 Acadvl Ubl3 Zfp36 Tspan12 Hmga2 Tuba1b Nsmaf Acox1 Popdc2 Atp5mf Ehd1 Sparc Canx P4hb Pah Clp1
Tsen34 Spp1 Dync1li2 Zfp36l1 Bckdk Prkar2a Src Mpc1 Agxt2 Nedd4 Rab11fip3 Bkgd Etnk1 Aspa Eif5 Gdi2 Vdac3 Defb1 Zfx Tardbp Gsta3 Sparcl1 Os9 Hsbp1 Nudt4
Secisbp2l Cdipt Ctsh Ren Ezr Ndufb8 G6pc1 Pyroxd2 Sostdc1 Cryz Rnf10 Rbbp7 Txnip Akr1a1 Txn1 Gstt3 Gspt1 C17h6orf62-ps1 Fam120a Lrpap1 Tfrc Araf Cnn3 Uba2 Acta2
Egf Coa5 Acsm2 Ppfibp1 Btg2 Cops6 F3 Anpep Rab6a Slc25a4 Pcbp1 Diaph1 Apoo Glod5 Cyp2e1 Pcca Son Itm2c Epcam Uqcrc2 Ndel1 Degs1 Rpl6 Eif4g2 Pgk1
Ccdc47 Atp5f1c Rpl23 Btbd1 Laptm4b Hk1 Dao Dst Hao2 Immt Thada Tspan3 Tpcn1 Papss2 Gabarap Cisd1 Srsf5 Hnrnpm Abhd17c Psat1 Nme2 Selenop Akr7a3 Hspa5 Ivns1abp
Fbxw11 Pttg1ip Rps11 Dlat Rnpep Tmed9 Klf4 Map4k3 Mbd3 Eif5b-ps1 Ccn2 Plpp3 Cbs Nnt Ankrd13c LOC690109 Pnrc1 Acsl4 Tubb4b Cul3

Gene list: Valproic Acid-850 mg/kg in Water-Rat-Kidney-5d
